Organism: Homo sapiens
Source: Enrichr library LINCS L1000 Chem Pert Consensus Sigs
Set type: genes differentially expressed after treatment with a drug or compound
Resource: https://maayanlab.cloud/sigcom-lincs/#/Download

Up-regulated or higher (250):
TPBG, AKR1B10, RAB25, MYOF, FBN2, COBL, PRSS8, NEK7, ATP9A, ANXA1, LTBR, CD55, TGIF1, GPRC5A, TSKU, ZIC1, LRP10, GRIA2, APPL2, EMP1, COL9A3, SCGB2A2, TXNRD1, MRPS35, DCLK1,
COLEC12, EFNA1, TNIP1, CDK7, GOLPH3, BAZ2B, PLPP2, CLDN3, TFPI, FGF13, EPCAM, IFITM1, TNFSF10, ACVR1B, KRT18, REXO2, PTPN12, TACSTD2, ADAMTS1, PDGFRL, YPEL5, STC2, ERBB3, HBP1, SLURP1,
RNF44, RBMS1, PDGFA, NAMPT, DEPP1, SMYD2, SOX9, MGLL, TRIO, SELENOP, SLIT2, OAS1, FOXO4, GULP1, APOLD1, ZNF217, AUTS2, PLPP3, ZFAND5, JADE2, NRIP1, PLAAT3, MREG, LRIG1, KRT7,
TACC2, WEE1, IRF2, CRIP1, CST3, ZBTB16, PIM1, RBM47, LARP6, SYT17, SFRP1, RIN2, CBLB, RHOB, CSGALNACT1, MGP, ARHGEF2, SLC24A3, TSC22D1, HOPX, SLC1A1, PLPP1, AKR1C2, TSG101, SLC7A1,
S100P, MYO6, NPAS2, NNMT, SERPINA3, SRPK2, PTX3, TNFRSF1A, AKR1C3, ARID5B, CCNG2, DUSP6, PSEN1, DUSP5, RGS5, KEAP1, CD9, LY6E, FNDC3B, IGF2BP3, PDCD10, ADNP, MAP2K5, WLS, TIPARP,
AZGP1, CYP1B1, EEIG1, MYH11, PLIN2, PLEKHA5, ARHGAP12, MYBPC1, LRRC1, AKR1C1, ADGRE5, ZHX2, SCNN1A, KLHDC2, HERPUD1, AMIGO2, SASH1, IGF1R, APOD, WAC, KLF6, FHL2, CST1, CEBPB, TSC22D3,
IGFBP4, KRT15, NEDD9, S100A11, TSPAN8, MET, MT1M, SEMA3C, AMDHD2, PPARG, MYC, SPINT1, SOX17, S100A7, ETNK1, NFKBIA, PERP, MANSC1, ALDH3A1, TXNDC9, PRSS3, SQSTM1, MTMR11, CALML5, AREG,
SLC38A2, AGR2, LXN, TNFRSF11B, CD58, TCIM, SMAGP, PCMTD2, SPARCL1, GCC2, IL6, FOXO3, SIAH2, ATP6V1D, DDIT4, TRPS1, TRIM16, RNF13, UGDH, PDZK1IP1, CDK19, CDK17, THBS4, SLC7A11, KRT23,
PNRC1, RESF1, MAP4K3, LPAR1, JUND, PLCB1, MAST4, HECA, SINHCAF, CLIC3, GALNT7, KCNK1, SOX4, EPS8, IRS2, F2RL1, XBP1, KRAS, KLHL24, STAT6, PDGFRA, GAB2, ACVR1, HTATIP2, SAT1,
LIMS1, TM4SF1, CXCL14, DUSP4, STK24, MT1X, DRAM1, IER3, CLDN4, GRB10, POSTN, DSP, MMP7, NMI, CDKN1B, PHF11, WDR45, IGFBP5, TRIB1, ISG20, MAFF, RETREG1, SPRY2, CHIC2, IL1R1

Down-regulated or lower (247):
ABHD17A, ACAT2, ACOT7, ADA2, AHCY, AHSG, AK4, AKR7A2, ALDH1A2, ALDOA, ALDOC, ALOX5, AMT, AP3S1, APOB, APOC2, APOH, ASF1B, ASRGL1, ATAD2, ATP5IF1, ATP5PF, BEX3, BIRC5, BPI,
BRCA1, BTG3, CA2, CAPZB, CASP10, CD40, CD69, CD83, CDC20, CDC25A, CDC45, CDC6, CDCA4, CDK1, CDKN3, CEACAM8, CENPM, CEP55, CEP70, CKB, CLC, CLGN, COL5A1, CPB2, CPE,
CPOX, CRELD2, CSTA, CTSG, CXCL10, CYP4B1, DCXR, DDX3Y, DEFA4, DHCR24, DHCR7, DHFR, DNAJC9, DONSON, DSCC1, DTL, DUOX2, DYRK3, EBP, EIF5A, ELANE, ENO1, ENO2, EPB41L2, EPX,
ERI2, FABP1, FAH, FANCA, FANCG, FANCI, FCN1, FEN1, FGFR3, FLNA, FUS, GGCT, GINS1, GINS2, GJA1, GOLGA8H, GPI, GTSE1, GUK1, GYS1, HADH, HBD, HELLS, HIRA, HIRIP3,
HLA-DQA1, HLTF, HMGN1, HMGN2, HMGN5, HMMR, HNRNPM, HOXD1, HPRT1, HSPD1, ID1, ID3, IDH2, IGFBP2, ITGA4, ITGB3BP, KIF15, KIF18B, KIF20A, KIF4A, KIFC1, KPNA2, KRT13, LAPTM4B, LCP1,
LIG1, LSM5, MAD2L1, MAGEA3, MAMLD1, MCM10, MCM2, MCM4, MCM5, MDC1, METRN, MKI67, MMP12, MMP9, MPHOSPH9, MXRA7, MYBL1, MYBL2, NCAPD3, NCAPG2, NCAPH, NME1, NUDT1, NUP107, NUP93,
NUSAP1, NVL, ODC1, OIP5, OLFM4, OLFML2A, ORC1, ORC6, ORM1, P4HA1, P4HB, PADI3, PAICS, PAN2, PBK, PCDH9, PDAP1, PEG3, PER3, PGAM1, PGK1, PHKG2, PLAC8, PLK1, POLD1,
POLD2, POLE3, PPIH, PPP1R3C, PRC1, PRDX2, PRG2, PRKCB, PRPF4, PRPS1, PRTN3, PTTG1, PXMP2, QDPR, RAD9A, RANBP1, RCBTB2, REG3A, RFC5, RNASE2, RNASE3, RPA1, RPN2, RPS4Y1, RPS5,
RRM1, RRM2, SCG2, SCML1, SDF2L1, SELENOW, SELL, SERPINA7, SHCBP1, SIVA1, SKP1, SKP2, SLBP, SLC2A5, SLC37A4, SLC6A8, SNRNP25, SPAG5, SRSF1, STEAP3, TACC3, TAP2, TFDP1, TFR2, TK1,
TMEM158, TMEM47, TOP2A, TPGS2, TRIP13, TRMT5, TTC3, TTR, TUBB, TUBG1, TXNL4B, TYMS, U2AF1, UBE2C, UBE2G2, UBE2S, UNC13B, VKORC1, VRK1, YKT6, ZNF331, ZWINT

Set: Triciribine
